Gene set: CRCGN015_MCF10A.WT.HP_24H:I04
Species: Homo sapiens
Database: Harmonizome dataset Carcinogenome Chemical Perturbation Carcinogenicity Signatures
Description: monoethylhexylphthalate 100.97 um perturbation at 24 h in MCF10A.WT.HP (Carcinogenome)
Set type: small molecule perturbation
Association: gene-small molecule perturbation associations by differential expression of gene following small molecule perturbation
Measurement: gene expression by L1000 assay

Increased expression (20):
- ADO (2-aminoethanethiol dioxygenase)
- PRR7 (proline rich 7, synaptic)
- KCTD5 (potassium channel tetramerization domain containing 5)
- AGR2 (anterior gradient 2, protein disulphide isomerase family member)
- ARID5B (AT-rich interaction domain 5B)
- CNPY3 (canopy FGF signaling regulator 3)
- STIMATE (STIM activating enhancer)
- CXCR4 (C-X-C motif chemokine receptor 4)
- SYNGAP1 (synaptic Ras GTPase activating protein 1)
- NOSIP (nitric oxide synthase interacting protein)
- NFIL3 (nuclear factor, interleukin 3 regulated)
- IGHMBP2 (immunoglobulin mu DNA binding protein 2)
- TCF12 (transcription factor 12)
- PPA2 (inorganic pyrophosphatase 2)
- WIF1 (Wnt inhibitory factor 1)
- GLRX (glutaredoxin)
- GSTM5 (glutathione S-transferase mu 5)
- P4HA1 (prolyl 4-hydroxylase subunit alpha 1)
- ID2 (inhibitor of DNA binding 2)
- BNIP3 (BCL2 interacting protein 3)

Decreased expression (24):
HOXA5 KIF20A CHMP4B KIF14 YME1L1 HSPA8 FAIM COG7 DNAJA3 FHL2 SLC25A46 RBBP5 ATP6V1D BPHL HOXA4 FLCN ASPM PMVK ZNF430 KIF11 TKT CERT1 NKAIN1 ARHGEF17
